Organism: Homo sapiens
Source: Enrichr library LINCS L1000 Chem Pert
Set type: genes differentially expressed after treatment with a drug or compound
Resource: https://clue.io/

Up-regulated or higher (60):
- ATF4 (activating transcription factor 4)
- DAG1 (dystroglycan 1)
- NREP (neuronal regeneration related protein)
- IGFBP1 (insulin like growth factor binding protein 1)
- GDI2 (GDP dissociation inhibitor 2)
- NTRK2 (neurotrophic receptor tyrosine kinase 2)
- DICER1 (dicer 1, ribonuclease III)
- WASHC4 (WASH complex subunit 4)
- HNF4G (hepatocyte nuclear factor 4 gamma)
- PKIG (cAMP-dependent protein kinase inhibitor gamma)
- PLXNB1 (plexin B1)
- CCL25 (C-C motif chemokine ligand 25)
- JAK3 (Janus kinase 3)
- PTK2B (protein tyrosine kinase 2 beta)
- DTNA (dystrobrevin alpha)
- DPT (dermatopontin)
- OXSR1 (oxidative stress responsive kinase 1)
- CNTN1 (contactin 1)
- HNRNPH2 (heterogeneous nuclear ribonucleoprotein H2)
- RFPL2 (ret finger protein like 2)
- NPY4R (neuropeptide Y receptor Y4)
- MEF2C (myocyte enhancer factor 2C)
- SPPL2B (signal peptide peptidase like 2B)
- AP3S2 (adaptor related protein complex 3 subunit sigma 2)
- CD44 (CD44 molecule (IN blood group))
- GATA3 (GATA binding protein 3)
- HSP90B1 (heat shock protein 90 beta family member 1)
- HSPH1 (heat shock protein family H (Hsp110) member 1)
- PHGDH (phosphoglycerate dehydrogenase)
- ACO2 (aconitase 2)
- ARID1A (AT-rich interaction domain 1A)
- REG1CP (regenerating family member 1 gamma, pseudogene)
- ARG2 (arginase 2)
- SLC30A10 (solute carrier family 30 member 10)
- H3C11 (H3 clustered histone 11)
- DEFB1 (defensin beta 1)
- AP1S1 (adaptor related protein complex 1 subunit sigma 1)
- PLSCR2 (phospholipid scramblase 2)
- CCND3 (cyclin D3)
- C5 (complement C5)
- RPL18 (ribosomal protein L18)
- ZNF586 (zinc finger protein 586)
- UBE2C (ubiquitin conjugating enzyme E2 C)
- ATP8B2 (ATPase phospholipid transporting 8B2)
- MPP3 (MAGUK p55 scaffold protein 3)
- SOX11 (SRY-box transcription factor 11)
- SLC25A4 (solute carrier family 25 member 4)
- GPR65 (G protein-coupled receptor 65)
- MELK (maternal embryonic leucine zipper kinase)
- C1orf56 (chromosome 1 open reading frame 56)
- IGHM (immunoglobulin heavy constant mu)
- GYG2 (glycogenin 2)
- PLXNA1 (plexin A1)
- FAM135A (family with sequence similarity 135 member A)
- BSPRY (B-box and SPRY domain containing)
- HEMK1 (HemK methyltransferase 1, mitochondrial release factors N(5)-glutamine)
- PGM1 (phosphoglucomutase 1)
- KIF5C (kinesin family member 5C)
- C2orf72 (chromosome 2 open reading frame 72)
- AKAP6 (A-kinase anchoring protein 6)

Down-regulated or lower (63):
ABHD6, ADAM17, ADAMTS8, ADRB3, AKAP13, AKR1A1, AKR1C3, ALOX5AP, AMACR, APOC4, ARHGAP35, ASGR2, ASMT, ATF1, ATP2B1, ATXN10, BAHCC1, BBS10, BHLHE40, BRCA2, CA5BP1, CARMIL1, CD33, CDK10, CDKN2A,
CEP57, CEP72, CLDN7, CPNE6, DLEC1, DPYSL4, ETF1, FBXO11, FOXG1, FOXN3, GFAP, GUF1, HBS1L, HLF, HLTF, HNRNPH3, IL16, KCNH6, KCNJ16, LDB3, LGI1, LMO4, MAPKAPK2, MAPKBP1, MFSD1,
MOCS2, NPRL3, NUDT7, PHKB, PTPRK, RGS10, SMNDC1, TIMM9, UBR7, ZNF148, ZNF783, ZNHIT2, ZNHIT6

Set: CPC006 T3M10 6H-piplartine-10.0
